Gene set: Bimiralisib_MIA PaCa-2
Species: Homo sapiens
Database: Harmonizome dataset Tahoe Therapeutics Tahoe 100M Perturbation Atlas
Description: Bimiralisib perturbation in MIA PaCa-2 cell line (Tahoe Therapeutics)
Set type: drug perturbation
Association: gene-drug perturbation associations by differential expression of gene following drug perturbation
Measurement: gene expression by RNA-seq

Increased expression (100):
- GAPDH (glyceraldehyde-3-phosphate dehydrogenase)
- DST (dystonin)
- TP63 (tumor protein p63)
- VIM (vimentin)
- SEMA3C (semaphorin 3C)
- COL5A2 (collagen type V alpha 2 chain)
- GPRC5A (G protein-coupled receptor class C group 5 member A)
- SOD2 (superoxide dismutase 2)
- MT2A (metallothionein 2A)
- MT1E (metallothionein 1E)
- WARS1 (tryptophanyl-tRNA synthetase 1)
- RPS6 (ribosomal protein S6)
- RPS12 (ribosomal protein S12)
- RPS8 (ribosomal protein S8)
- PARP14 (poly(ADP-ribose) polymerase family member 14)
- HLA-B (major histocompatibility complex, class I, B)
- BIRC3 (baculoviral IAP repeat containing 3)
- IFIT3 (interferon induced protein with tetratricopeptide repeats 3)
- APOLD1 (apolipoprotein L domain containing 1)
- RPL12 (ribosomal protein L12)
- B2M (beta-2-microglobulin)
- EGFR (epidermal growth factor receptor)
- EIF2AK2 (eukaryotic translation initiation factor 2 alpha kinase 2)
- SQSTM1 (sequestosome 1)
- RPL31 (ribosomal protein L31)
- IFIT2 (interferon induced protein with tetratricopeptide repeats 2)
- FTL (ferritin light chain)
- KTN1 (kinectin 1)
- IFI6 (interferon alpha inducible protein 6)
- CFB (complement factor B)
- MB21D2 (Mab-21 domain containing 2)
- STXBP5 (syntaxin binding protein 5)
- RPS23 (ribosomal protein S23)
- RACK1 (receptor for activated C kinase 1)
- VMP1 (vacuole membrane protein 1)
- ENO1 (enolase 1)
- GNGT1 (G protein subunit gamma transducin 1)
- HLA-E (major histocompatibility complex, class I, E)
- SYNE2 (spectrin repeat containing nuclear envelope protein 2)
- HLA-A (major histocompatibility complex, class I, A)
- RPL37A (ribosomal protein L37a)
- GOLGB1 (golgin B1)
- TPT1 (tumor protein, translationally-controlled 1)
- RPS27 (ribosomal protein S27)
- TXNIP (thioredoxin interacting protein)
- RPS19 (ribosomal protein S19)
- RPLP2 (ribosomal protein lateral stalk subunit P2)
- DPYD (dihydropyrimidine dehydrogenase)
- ZFP36L1 (ZFP36 like 1 zinc finger CCCH-type)
- RPS2 (ribosomal protein S2)
- SP100 (SP100 nuclear body protein)
- RPL36A (ribosomal protein L36a)
- IFIH1 (interferon induced with helicase C domain 1)
- RPL17-C18orf32 (RPL17-C18orf32 readthrough)
- RPL23 (ribosomal protein L23)
- RPS25 (ribosomal protein S25)
- RPL36 (ribosomal protein L36)
- HDAC9 (histone deacetylase 9)
- PTP4A2 (protein tyrosine phosphatase 4A2)
- ADAR (adenosine deaminase RNA specific)
- RPL37 (ribosomal protein L37)
- EPHA4 (EPH receptor A4)
- OPTN (optineurin)
- RPS10 (ribosomal protein S10)
- MYOF (myoferlin)
- TNS3 (tensin 3)
- RPL26 (ribosomal protein L26)
- RPS17 (ribosomal protein S17)
- RPS3 (ribosomal protein S3)
- BABAM2 (BRISC and BRCA1 A complex member 2)
- BPTF (bromodomain PHD finger transcription factor)
- RPS29 (ribosomal protein S29)
- CFLAR (CASP8 and FADD like apoptosis regulator)
- RSAD2 (radical S-adenosyl methionine domain containing 2)
- RPL19 (ribosomal protein L19)
- RPLP1 (ribosomal protein lateral stalk subunit P1)
- PLSCR1 (phospholipid scramblase 1)
- RPL38 (ribosomal protein L38)
- AKAP9 (A-kinase anchoring protein 9)
- TNFAIP2 (TNF alpha induced protein 2)
- SLC25A37 (solute carrier family 25 member 37)
- RPLP0 (ribosomal protein lateral stalk subunit P0)
- ISG15 (ISG15 ubiquitin like modifier)
- RPS14 (ribosomal protein S14)
- HSP90AB1 (heat shock protein 90 alpha family class B member 1)
- KLHL24 (kelch like family member 24)
- RPL7A (ribosomal protein L7a)
- UBC (ubiquitin C)
- CEP350 (centrosomal protein 350)
- RPL11 (ribosomal protein L11)
- RPS27A (ribosomal protein S27a)
- JAK1 (Janus kinase 1)
- TRIM56 (tripartite motif containing 56)
- ZBTB1 (zinc finger and BTB domain containing 1)
- RPL39 (ribosomal protein L39)
- N4BP2L2 (NEDD4 binding protein 2 like 2)
- NR2F1 (nuclear receptor subfamily 2 group F member 1)
- SDC4 (syndecan 4)
- RPL5 (ribosomal protein L5)
- ABTB2 (ankyrin repeat and BTB domain containing 2)

Decreased expression (100):
SRGAP1, SLC4A7, APP, FMNL2, IL1RAPL1, ZDHHC14, DLG1, TMSB4X, CAPRIN2, FLNB, PTK2, HSPA5, PDE10A, CADM2, HNRNPA2B1, SERPINE1, CMIP, HIVEP3, GBE1, MACF1, SMURF2, RAI1, TMSB10, POTEF, ARHGAP5,
LOXL2, DOCK11, EHBP1, IGF2BP3, PTMA, ITPR3, UAP1, THSD4, IMMP2L, ADARB1, CFAP299, EGR1, CD44, ANKRD11, KCNMA1, ITGB1, PTPN12, OGT, WSB1, AGAP1, NHSL1, NAV2, MTCL1, SPRY4, BIRC6,
KDM4C, NPAS2, SMURF1, SLC38A2, PIAS2, TOP1, DENND1A, PTPRF, RAB7A, NT5E, LRRFIP1, CDK6, GARS1, RASSF8, RBM25, PODXL, CSMD3, PRG2, PPP2R2A, TM4SF1, MGAT5, SDK1, RERE, PYGB, ANTXR2,
OGA, XPO6, DPYSL2, RTTN, ASAP2, PRKDC, FAF1, RABGEF1, USP34, EFNA5, BCAR3, ZEB1, TFRC, ACTN1, MCTP1, TXNRD1, STK17A, EXOC4, GSK3B, DYNC1H1, GLS2, KDM4B, SBF2, MDN1, IARS1
